LJP005 MDAMB231 24H-torin-2-3.33
Homo sapiens, Enrichr library LINCS L1000 Chem Pert

Set type: genes differentially expressed after treatment with a drug or compound
Resource: https://clue.io/

Up-regulated or higher (130):
- ABCC3 (ATP binding cassette subfamily C member 3)
- ABCG1 (ATP binding cassette subfamily G member 1)
- AHNAK2 (AHNAK nucleoprotein 2)
- AKR1C3 (aldo-keto reductase family 1 member C3)
- ALOX5 (arachidonate 5-lipoxygenase)
- AMDHD2 (amidohydrolase domain containing 2)
- ATF4 (activating transcription factor 4)
- BHLHE41 (basic helix-loop-helix family member e41)
- BLVRB (biliverdin reductase B)
- BPTF (bromodomain PHD finger transcription factor)
- BTG1 (BTG anti-proliferation factor 1)
- C5AR1 (complement C5a receptor 1)
- CBLB (Cbl proto-oncogene B)
- CCNL1 (cyclin L1)
- CD55 (CD55 molecule (Cromer blood group))
- CDH1 (cadherin 1)
- CDKN1C (cyclin dependent kinase inhibitor 1C)
- CHI3L1 (chitinase 3 like 1)
- CHKB (choline kinase beta)
- CHMP4A (charged multivesicular body protein 4A)
- CNPY3 (canopy FGF signaling regulator 3)
- CTSA (cathepsin A)
- CTSH (cathepsin H)
- DDR1 (discoidin domain receptor tyrosine kinase 1)
- DEPP1 (DEPP autophagy regulator 1)
- DEPTOR (DEP domain containing MTOR interacting protein)
- DUSP1 (dual specificity phosphatase 1)
- F11R (F11 receptor)
- FAM117A (family with sequence similarity 117 member A)
- FOXO4 (forkhead box O4)
- FTH1 (ferritin heavy chain 1)
- GABARAPL1 (GABA type A receptor associated protein like 1)
- GCC2 (GRIP and coiled-coil domain containing 2)
- GCLC (glutamate-cysteine ligase catalytic subunit)
- GRN (granulin precursor)
- H2AC6 (H2A clustered histone 6)
- HBP1 (HMG-box transcription factor 1)
- HDAC6 (histone deacetylase 6)
- HEXA (hexosaminidase subunit alpha)
- HMG20B (high mobility group 20B)
- HPGD (15-hydroxyprostaglandin dehydrogenase)
- HTATIP2 (HIV-1 Tat interactive protein 2)
- IDS (iduronate 2-sulfatase)
- IGF2BP3 (insulin like growth factor 2 mRNA binding protein 3)
- IRS2 (insulin receptor substrate 2)
- ITGA3 (integrin subunit alpha 3)
- ITPR3 (inositol 1,4,5-trisphosphate receptor type 3)
- JUP (junction plakoglobin)
- LAMA3 (laminin subunit alpha 3)
- LETMD1 (LETM1 domain containing 1)
- LGALS3 (galectin 3)
- MAF (MAF bZIP transcription factor)
- MAFB (MAF bZIP transcription factor B)
- MAGEA3 (MAGE family member A3)
- MAGEA6 (MAGE family member A6)
- MFAP5 (microfibril associated protein 5)
- MME (membrane metalloendopeptidase)
- MSLN (mesothelin)
- MXI1 (MAX interactor 1, dimerization protein)
- MXRA5 (matrix remodeling associated 5)
- MYO6 (myosin VI)
- N4BP2L1 (NEDD4 binding protein 2 like 1)
- N4BP2L2 (NEDD4 binding protein 2 like 2)
- NEAT1 (nuclear paraspeckle assembly transcript 1)
- NEU1 (neuraminidase 1)
- NMRK1 (nicotinamide riboside kinase 1)
- NOL3 (nucleolar protein 3)
- NPC1 (NPC intracellular cholesterol transporter 1)
- NUPR1 (nuclear protein 1, transcriptional regulator)
- OFD1 (OFD1 centriole and centriolar satellite protein)
- OGA (O-GlcNAcase)
- OSBPL1A (oxysterol binding protein like 1A)
- P2RX4 (purinergic receptor P2X 4)
- PBXIP1 (PBX homeobox interacting protein 1)
- PGGHG (protein-glucosylgalactosylhydroxylysine glucosidase)
- PLAAT3 (phospholipase A and acyltransferase 3)
- PNRC1 (proline rich nuclear receptor coactivator 1)
- PPL (periplakin)
- PPOX (protoporphyrinogen oxidase)
- RAB29 (RAB29, member RAS oncogene family)
- RAB9A (RAB9A, member RAS oncogene family)
- RALGDS (ral guanine nucleotide dissociation stimulator)
- RB1CC1 (RB1 inducible coiled-coil 1)
- RBKS (ribokinase)
- RIOK3 (RIO kinase 3)
- SAT1 (spermidine/spermine N1-acetyltransferase 1)
- SCD (stearoyl-CoA desaturase)
- SCNN1A (sodium channel epithelial 1 subunit alpha)
- SEMA3C (semaphorin 3C)
- SFRP4 (secreted frizzled related protein 4)
- SFTPA2 (surfactant protein A2)
- SFTPB (surfactant protein B)
- SH3BGRL (SH3 domain binding glutamate rich protein like)
- SH3YL1 (SH3 and SYLF domain containing 1)
- SHFL (shiftless antiviral inhibitor of ribosomal frameshifting)
- SLC16A6 (solute carrier family 16 member 6)
- SLC2A3 (solute carrier family 2 member 3)
- SLC35E2B (solute carrier family 35 member E2B)
- SLC38A2 (solute carrier family 38 member 2)
- SLC7A7 (solute carrier family 7 member 7)
- SLPI (secretory leukocyte peptidase inhibitor)
- SNHG32 (small nucleolar RNA host gene 32)
- SPG11 (SPG11 vesicle trafficking associated, spatacsin)
- SPINK1 (serine peptidase inhibitor Kazal type 1)
- SPINT1 (serine peptidase inhibitor, Kunitz type 1)
- SPON2 (spondin 2)
- SQSTM1 (sequestosome 1)
- ST3GAL5 (ST3 beta-galactoside alpha-2,3-sialyltransferase 5)
- STX1A (syntaxin 1A)
- STXBP2 (syntaxin binding protein 2)
- SULT1A1 (sulfotransferase family 1A member 1)
- TAF1D (TATA-box binding protein associated factor, RNA polymerase I subunit D)
- TFPI (tissue factor pathway inhibitor)
- THBS2 (thrombospondin 2)
- TPD52 (tumor protein D52)
- TPP1 (tripeptidyl peptidase 1)
- TRAPPC6A (trafficking protein particle complex subunit 6A)
- TSC22D3 (TSC22 domain family member 3)
- TUBB2A (tubulin beta 2A class IIa)
- VAMP8 (vesicle associated membrane protein 8)
- VCAN (versican)
- VPS13C (vacuolar protein sorting 13 homolog C)
- VPS41 (VPS41 subunit of HOPS complex)
- WASHC4 (WASH complex subunit 4)
- WDR45 (WD repeat domain 45)
- WIPI1 (WD repeat domain, phosphoinositide interacting 1)
- WSB1 (WD repeat and SOCS box containing 1)
- YPEL5 (yippee like 5)
- ZNF277 (zinc finger protein 277)
- ZNF451 (zinc finger protein 451)

Down-regulated or lower (100):
- ABCD3 (ATP binding cassette subfamily D member 3)
- AMD1 (adenosylmethionine decarboxylase 1)
- ANP32E (acidic nuclear phosphoprotein 32 family member E)
- ASF1B (anti-silencing function 1B histone chaperone)
- ATAD2 (ATPase family AAA domain containing 2)
- AURKB (aurora kinase B)
- BARD1 (BRCA1 associated RING domain 1)
- CBR3 (carbonyl reductase 3)
- CCNA2 (cyclin A2)
- CCND1 (cyclin D1)
- CCNE2 (cyclin E2)
- CDC42 (cell division cycle 42)
- CDC6 (cell division cycle 6)
- CDCA4 (cell division cycle associated 4)
- CDK1 (cyclin dependent kinase 1)
- CENPE (centromere protein E)
- CENPU (centromere protein U)
- COL13A1 (collagen type XIII alpha 1 chain)
- CSE1L (chromosome segregation 1 like)
- CTPS1 (CTP synthase 1)
- DHFR (dihydrofolate reductase)
- DKK1 (dickkopf Wnt signaling pathway inhibitor 1)
- DLC1 (DLC1 Rho GTPase activating protein)
- DLGAP5 (DLG associated protein 5)
- DNAJC9 (DnaJ heat shock protein family (Hsp40) member C9)
- DONSON (DNA replication fork stabilization factor DONSON)
- DTL (denticleless E3 ubiquitin protein ligase adapter)
- DUT (deoxyuridine triphosphatase)
- EIF5A (eukaryotic translation initiation factor 5A)
- EZH2 (enhancer of zeste 2 polycomb repressive complex 2 subunit)
- F3 (coagulation factor III, tissue factor)
- FEN1 (flap structure-specific endonuclease 1)
- FOSL1 (FOS like 1, AP-1 transcription factor subunit)
- G3BP1 (G3BP stress granule assembly factor 1)
- GINS1 (GINS complex subunit 1)
- GINS2 (GINS complex subunit 2)
- GTF2A2 (general transcription factor IIA subunit 2)
- HAT1 (histone acetyltransferase 1)
- HMGB2 (high mobility group box 2)
- HOXA10 (homeobox A10)
- HPRT1 (hypoxanthine phosphoribosyltransferase 1)
- ID1 (inhibitor of DNA binding 1)
- IGFBP7 (insulin like growth factor binding protein 7)
- KRT13 (keratin 13)
- LMNB1 (lamin B1)
- LMNB2 (lamin B2)
- MAD2L1 (mitotic arrest deficient 2 like 1)
- MCM10 (minichromosome maintenance 10 replication initiation factor)
- MCM2 (minichromosome maintenance complex component 2)
- MCM3 (minichromosome maintenance complex component 3)
- MCM4 (minichromosome maintenance complex component 4)
- MCM6 (minichromosome maintenance complex component 6)
- MELK (maternal embryonic leucine zipper kinase)
- MYBL1 (MYB proto-oncogene like 1)
- MYCBP (MYC binding protein)
- NCAM1 (neural cell adhesion molecule 1)
- NELL2 (neural EGFL like 2)
- NKX3-1 (NK3 homeobox 1)
- NR2F2 (nuclear receptor subfamily 2 group F member 2)
- NUP98 (nucleoporin 98 and 96 precursor)
- NUSAP1 (nucleolar and spindle associated protein 1)
- PAICS (phosphoribosylaminoimidazole carboxylase and phosphoribosylaminoimidazolesuccinocarboxamide synthase)
- PBK (PDZ binding kinase)
- PCLAF (PCNA clamp associated factor)
- PCNA (proliferating cell nuclear antigen)
- PCP4 (Purkinje cell protein 4)
- PHLDA1 (pleckstrin homology like domain family A member 1)
- PLOD2 (procollagen-lysine,2-oxoglutarate 5-dioxygenase 2)
- POLE2 (DNA polymerase epsilon 2, accessory subunit)
- POLR3K (RNA polymerase III subunit K)
- PPP1R3C (protein phosphatase 1 regulatory subunit 3C)
- PRPS2 (phosphoribosyl pyrophosphate synthetase 2)
- PTN (pleiotrophin)
- PXMP2 (peroxisomal membrane protein 2)
- RANBP1 (RAN binding protein 1)
- RBBP7 (RB binding protein 7, chromatin remodeling factor)
- RFC3 (replication factor C subunit 3)
- RRM1 (ribonucleotide reductase catalytic subunit M1)
- RRM2 (ribonucleotide reductase regulatory subunit M2)
- SACS (sacsin molecular chaperone)
- SHCBP1 (SHC binding and spindle associated 1)
- SMAD1 (SMAD family member 1)
- SMC1A (structural maintenance of chromosomes 1A)
- SMC2 (structural maintenance of chromosomes 2)
- SPC25 (SPC25 component of NDC80 kinetochore complex)
- SPRR1A (small proline rich protein 1A)
- STMN1 (stathmin 1)
- SUV39H1 (SUV39H1 histone lysine methyltransferase)
- TF (transferrin)
- TFDP1 (transcription factor Dp-1)
- TMEM109 (transmembrane protein 109)
- TMEM97 (transmembrane protein 97)
- TMPO (thymopoietin)
- TMX1 (thioredoxin related transmembrane protein 1)
- TRIP13 (thyroid hormone receptor interactor 13)
- TUBG1 (tubulin gamma 1)
- TYMS (thymidylate synthetase)
- UCK2 (uridine-cytidine kinase 2)
- VRK1 (VRK serine/threonine kinase 1)
- ZWINT (ZW10 interacting kinetochore protein)
